# CPC018 A375 6H-bufalin-10.0

Organism: Homo sapiens
Source: Enrichr library LINCS L1000 Chem Pert
Set type: genes differentially expressed after treatment with a drug or compound
Resource: https://clue.io/

Up-regulated or higher (122):
SHCBP1L, TAF1D, OTUB1, DLX2, PGRMC1, CHD8, NPEPL1, OSBPL3, NUP93, TBXA2R, AKR1B1, CEP131, RPL28, TGFB2, GEMIN4, RUNX3, ESR1, PREPL, ATXN2L, ANXA4, LAP3, HNF4G, COL11A1, PRCP, PPCDC,
HINT1, GLP2R, HIPK3, XK, H4C11, AK2, NARS2, SUB1, DNAAF2, ZNF512B, CCL25, PAGR1, CTBP1, COL8A2, AMDHD2, KCNK1, HEMK1, BLTP1, GZMA, NEU2, ADCYAP1, PRKAG2, BCLAF1, NRP1, ALDH7A1,
NPTX1, IL13RA1, UTP14A, CACNG4, FDFT1, FRY, ELAC2, CYP51A1, RAMP2, DPM2, RAC2, JPT2, RPAIN, FGF5, GABRA3, CCND2, C1orf54, GPC1, BLTP2, ITGA5, DSTN, UBQLN2, ITGA2B, TLCD3A, REG1CP,
PKP3, CD44, ASAP2, ARID5B, ZBTB3, RNF19B, CASQ1, DUSP26, FOXO1, APOO, ODAD2, CCDC59, CASP5, C11orf71, AURKA, ITGA6, JUN, ECH1, PPP2R5B, CFH, NOS2, GPR107, NPTN, REEP4, CA14,
CA5BP1, TAF1A, DLAT, RAD50, CACNG5, CETN1, ARHGAP33, GPR137, NABP1, TMEM106C, HOXA1, LDAH, RGS10, PWP1, ARHGAP28, DNAJC9, TPI1, CDKN2A, ANGPTL2, ZKSCAN5, HCK, BICD1

Down-regulated or lower (114):
IL6 CD55 APRT BNIP3L HNRNPH2 HFE YBX1 BLOC1S1 HBB LYRM1 TAPBPL HSPH1 TMEM258 ATG9A DCAF7 NPEPL1 DALRD3 ADCK2 GPR153 GAR1 DOCK6 ASB1 ADO CLEC1B CCR3
AMACR ZMYND11 IPO9 PCLAF BNC2 SPATA6 CDC45 CRYBB1 KRT4 ATN1 CDC25B ARHGAP33 CACNA1S KDM4A EIF5A BMP1 APIP TBX3 GNB1 MARCKS GJB3 BLVRA CD46 NUS1P3 FAT1
ADH5 DAXX ANK1 CDHR1 OXA1L TGFB3 CLEC2B INPP1 STAT5B RECK EGFR LPGAT1 TMEM109 BCAT2 GFI1 CRISP3 CTAG2 DMAC2L ALX4 HEG1 P3H2 TAT IRS1 BICD2 RUVBL1
GAS2 CCDC28B CYBB EML3 CRYGC CREB3L1 BMP8B PFKL LDLRAP1 NPRL2 TP53BP1 DKK3 EIF1AX ABHD6 ABCG1 PRR5 AHI1 ALDOA ALDH9A1 CLOCK DCSTAMP PCM1 MELK CLEC7A ARL3
GNAS EHD1 OGT BMP7 ADAMTS2 BHLHE40 CSNK1A1 CASP3 PRB1 CENPC EHMT1 ABL1 ANK2 CANT1
